# CPC006 SNUC4 6H-16-hydroxytriptolide-0.08

Organism: Homo sapiens
Source: Enrichr library LINCS L1000 Chem Pert
Set type: genes differentially expressed after treatment with a drug or compound
Resource: https://clue.io/

Up-regulated or higher (63):
DMAC2 P2RY2 PDE4DIP HUNK IER3IP1 PTMA KCNK7 ETHE1 CPNE6 EFNA4 KLHL20 PPIG HAX1 PWP1 TGM2 NR4A3 WFDC8 ECPAS MOG EI24 BTD KLRC3 APOA1 ITIH4 CAPN9
PPFIBP2 IFT122 HSPA13 CCL17 PPIA ZNF821 IL22RA1 ST8SIA3 CFAP298 HSPA1L NAV2 ARL4C TCF12 ZNF83 HNRNPA3 NR3C1 MSX1 TM6SF1 DCHS2 PCLAF CBX7 GINS3 ASAP2 LILRB3 B9D2
KIRREL1 CD24 HUS1 JUN ABI2 BMERB1 DCAF11 NRP1 P2RY13 PSD4 NR3C2 HTR5A C2CD2L

Down-regulated or lower (91):
- ABHD2 (abhydrolase domain containing 2, acylglycerol lipase)
- ACO2 (aconitase 2)
- ADCY2 (adenylate cyclase 2)
- ALDH9A1 (aldehyde dehydrogenase 9 family member A1)
- ALDOA (aldolase, fructose-bisphosphate A)
- AMACR (alpha-methylacyl-CoA racemase)
- ANGPTL2 (angiopoietin like 2)
- ANKRD10 (ankyrin repeat domain 10)
- AQP1 (aquaporin 1 (Colton blood group))
- ARHGAP22 (Rho GTPase activating protein 22)
- ARHGAP35 (Rho GTPase activating protein 35)
- ARID3B (AT-rich interaction domain 3B)
- ARID5B (AT-rich interaction domain 5B)
- ARMC9 (armadillo repeat containing 9)
- ATP2A3 (ATPase sarcoplasmic/endoplasmic reticulum Ca2+ transporting 3)
- ATP6V0D1 (ATPase H+ transporting V0 subunit d1)
- ATP6V1E1 (ATPase H+ transporting V1 subunit E1)
- BAHCC1 (BAH domain and coiled-coil containing 1)
- BCAT2 (branched chain amino acid transaminase 2)
- BLK (BLK proto-oncogene, Src family tyrosine kinase)
- BMP15 (bone morphogenetic protein 15)
- C5 (complement C5)
- C6orf62 (chromosome 6 open reading frame 62)
- CACNB1 (calcium voltage-gated channel auxiliary subunit beta 1)
- CACNB2 (calcium voltage-gated channel auxiliary subunit beta 2)
- CAMSAP1 (calmodulin regulated spectrin associated protein 1)
- CASP10 (caspase 10)
- CAV1 (caveolin 1)
- CCKBR (cholecystokinin B receptor)
- CCL18 (C-C motif chemokine ligand 18)
- CD209 (CD209 molecule)
- CD44 (CD44 molecule (IN blood group))
- CDC42EP2 (CDC42 effector protein 2)
- CDC42EP4 (CDC42 effector protein 4)
- CLDN11 (claudin 11)
- CLEC1B (C-type lectin domain family 1 member B)
- CNIH1 (cornichon family member 1)
- COIL (coilin)
- COL6A1 (collagen type VI alpha 1 chain)
- COL8A1 (collagen type VIII alpha 1 chain)
- COMMD8 (COMM domain containing 8)
- CORO1A (coronin 1A)
- CSTF2T (cleavage stimulation factor subunit 2 tau variant)
- CTF1 (cardiotrophin 1)
- CTRL (chymotrypsin like)
- DAP (death associated protein)
- DAXX (death domain associated protein)
- DCUN1D4 (defective in cullin neddylation 1 domain containing 4)
- DEGS1 (delta 4-desaturase, sphingolipid 1)
- DHRS2 (dehydrogenase/reductase 2)
- DMTF1 (cyclin D binding myb like transcription factor 1)
- DNAJC4 (DnaJ heat shock protein family (Hsp40) member C4)
- DPP6 (dipeptidyl peptidase like 6)
- DSG2 (desmoglein 2)
- EGFR (epidermal growth factor receptor)
- ELAC1 (elaC ribonuclease Z 1)
- ENTREP3 (endosomal transmembrane epsin interactor 3)
- FAM13A (family with sequence similarity 13 member A)
- FBXL12 (F-box and leucine rich repeat protein 12)
- FBXL6 (F-box and leucine rich repeat protein 6)
- FKBP4 (FKBP prolyl isomerase 4)
- FOXD3 (forkhead box D3)
- GNAS (GNAS complex locus)
- GNG11 (G protein subunit gamma 11)
- GRIK1 (glutamate ionotropic receptor kainate type subunit 1)
- H2BC8 (H2B clustered histone 8)
- HDAC6 (histone deacetylase 6)
- JMJD6 (jumonji domain containing 6, arginine demethylase and lysine hydroxylase)
- KCNF1 (potassium voltage-gated channel modifier subfamily F member 1)
- KLHL21 (kelch like family member 21)
- LIPA (lipase A, lysosomal acid type)
- MNAT1 (MNAT1 component of CDK activating kinase)
- NNT (nicotinamide nucleotide transhydrogenase)
- NRG1 (neuregulin 1)
- OR2W1 (olfactory receptor family 2 subfamily W member 1)
- PHKB (phosphorylase kinase regulatory subunit beta)
- PPP1R17 (protein phosphatase 1 regulatory subunit 17)
- PRR5 (proline rich 5)
- PTK2B (protein tyrosine kinase 2 beta)
- RECK (reversion inducing cysteine rich protein with kazal motifs)
- SLC27A3 (solute carrier family 27 member 3)
- SMNDC1 (survival motor neuron domain containing 1)
- SNHG20 (small nucleolar RNA host gene 20)
- SPAG7 (sperm associated antigen 7)
- SPINK2 (serine peptidase inhibitor Kazal type 2)
- STAT5B (signal transducer and activator of transcription 5B)
- TIMM9 (translocase of inner mitochondrial membrane 9)
- TNNC2 (troponin C2, fast skeletal type)
- USP14 (ubiquitin specific peptidase 14)
- ZNF10 (zinc finger protein 10)
- ZNF586 (zinc finger protein 586)
